# Cell-essential genes in GSS

Organism: Homo sapiens
Source: BioGRID ORCS
Library: Avana (CRISPRn, knockout, Cas9)
Format: Pool, negative selection
Genes scored: 17670
Analysis: CERES
Hit criterion: Score.2 (FDR) < 0.05
Study: Meyers RM (2017), PMID 29083409

To identify gene hits at an FDR < 0.05, ORCS estimated FDRs for the CERES Avana dataset using customized gold-standard positive and negative sets of genes. The custom positive set included genes essential in at least 90% of cell lines in both the CERES Avana dataset (PMID:29083409) and the 10 lines included in Bertomeu et al. (PMID:29038160). The custom negative set included genes essential in zero cell lines from one of the two datasets and in <=10% of the other dataset.

Hits (1896):
RAN, PSMD7, PSMD14, SNRPD1, PSMA6, SMU1, POLR2L, SS18L2, SARS1, TBC1D3C, PAFAH1B1, EEF2, ATP6V0C, EIF2S1, SF3A1, CDC123, KPNB1, GINS2, VCP, CHEK1, CCT3, PSMB5, CHAF1B, PSMB3, CDC45,
PSMA2, SNRPF, POLR2J, PCNA, SNRPB, SNRNP200, CDK7, SPC24, PSMA3, PHF5A, FARSB, KIF11, YARS1, POLR2B, CDK1, RUVBL1, RPL37, RRM2, ETF1, LSM2, YRDC, XAB2, ATP6V1F, COPA, ATP6V1B2,
WDR82, RPL12, COPS6, POLR1C, QARS1, BRF2, BUB3, DPAGT1, ANKLE2, DHDDS, MED30, RRM1, TXNL4A, RPL23, ATP6V0B, LRR1, BUB1B, PSMA1, WEE1, ALDOA, KARS1, CRNKL1, RACK1, RNGTT, ANAPC11,
PSMA5, TSR1, CHMP6, POLR3A, NCAPG, POLR2E, MTBP, ATP6V1A, UTP4, DONSON, DHX37, XPO1, RBM22, AARS1, PUF60, RPS6, NCBP1, BUD31, ELL, HSPA9, POLR2A, RPS20, RPS29, INTS9, USP5,
GPN2, MED8, SDE2, COPB2, NIP7, THAP1, CDC20, MASTL, UBTF, CDC23, GINS1, SF3A3, RFC2, DDX49, INTS11, PPWD1, RPL4, PLK1, IK, RPL9, MCM7, FAU, NEDD1, TRMT112, PRPF8,
SF3A2, MED11, CDT1, NUDT21, ZMAT2, PSMB6, SNRPD2, EIF4A1, UTP15, SRSF2, ORC6, CDC7, SRSF3, DTL, GPN1, CNOT3, ESPL1, U2AF1, SF3B4, NCBP2, COPS5, RPS11, PSMB4, SNRPE, TBC1D3H,
DNAJC17, SFPQ, CDC27, SEC13, PSMA4, TRAPPC3, GUK1, RPS9, DYNC1H1, DBR1, COPG1, POLR2I, PRPF19, VPS25, PMPCA, SNRPA1, WDR43, PRELID1, ALG11, HSPE1, PWP2, EIF4A3, CENPN, RPLP0, WNK1,
PRPF31, HMGCS1, UBL5, RPA1, PSMD6, ISCU, DYNLRB1, MMS22L, AURKB, RABGGTA, PSMC3, RUVBL2, ANAPC2, CRCP, TNPO3, SBDS, POLR3H, PRPF38A, CFAP298, BCL2L1, GTF2B, LSM7, GGPS1, MCM5, GRPEL1,
RABGGTB, EIF2B3, TUBGCP2, RPAP1, COPS8, ECT2, ANAPC4, ERH, DTYMK, NUS1, ATP1A1, TOP2A, CHAF1A, PFDN2, BUD23, NACA, CLNS1A, POLR1A, CARS1, SF3B3, RCC1, PCBP2, POLR3B, YARS2, SNAPC1,
RPS13, TOMM22, EIF3A, COPB1, CWC22, POLE2, SNW1, TAF1C, DDB1, CDCA8, SMG1, XRCC6, CDC16, GEMIN5, CAPZB, TIMELESS, YKT6, RPS16, PRPF6, RPS17, GSPT1, SUPT6H, POLR2D, ATP6V1G1, PMPCB,
MTREX, TRRAP, CHD4, RPL11, RPS27A, RPN1, HAUS1, IARS1, SRP54, SF3B5, SNU13, AIRIM, RPS3, DAD1, TICRR, RNPC3, SRBD1, HNRNPK, SPOUT1, DUT, MED22, NDUFS5, SNRPG, NDC80, RBM25,
DHX8, PDCD11, GAPDH, POLR3K, H3C15, SRSF7, WARS1, BIRC5, HARS1, MRPS21, EXOSC4, PSMD13, OSGEP, RPS24, YJU2, SAE1, PSMB2, RPL7, RPL8, CCT4, CPSF1, EIF3G, CYC1, NSF, POLR2C,
EIF5, RPS15A, MCM2, MARS2, COPS4, RPL24, SF1, UQCRC2, TXN, PSMD3, ACTL6A, CIAO3, NFS1, TCP1, DDX47, PRELID3B, LUC7L3, TUBG1, DYNC1I2, CENATAC, EIF3E, PHB2, ZNF830, RPL19, SNRNP25,
PABPN1, EIF2B2, PSMA7, CTNNB1, U2AF2, TONSL, CHMP2A, CCND1, RPL3, NUP133, VARS1, ATP2A2, MRPL21, WDR18, TAF6, WBP11, SOX9, SF3B2, PRPF38B, KRABD5, MED6, INTS3, RAE1, RPL17, RRP12,
ALG2, EXOSC6, ZNHIT2, LSM8, MAK16, KIF23, AHCTF1, TRAPPC1, POLD3, MED9, CLTC, UTP20, EIF3I, MTPAP, PSMD11, RFC3, NUP205, MDN1, BORA, RPS8, MRPS11, MVK, CTCF, BYSL, SSU72,
GTF2A2, MIS18A, RPL18, MARS1, NARS1, TFRC, ELOB, WDR5, RPS19, SRP14, NEDD8, HSPA5, TINF2, RPL14, CPSF4, RAD21, SBNO1, ST20-MTHFS, FBL, CDC40, SEC61A1, TRAPPC8, LTO1, PDRG1, MED17,
EFTUD2, NAA50, MED26, PAXBP1, RPS18, DARS1, IMP3, SPC25, MAD2L2, NFYC, COPS3, RPL18A, EIF1AD, COX7C, NOP58, PRIM1, NOL10, UFD1, CDC5L, PAM16, ALG14, RPL27, MRPL33, HYOU1, PSMC5,
RPLP2, ZPR1, RPL32, RPL7A, PRC1, TOMM40, NUTF2, CPSF2, PHB1, VPS18, FOXD4, EIF3D, HNRNPC, CACTIN, DCTN5, PSMD4, SNRPC, PMF1, RPS14, MRPL10, THOC7, UBR4, CENPW, PELP1, ECD,
NOL6, MTOR, DDX56, TANGO6, UPF1, NUF2, SMC2, NOP56, IMP4, LSM4, TUT1, DDX41, GMPPB, CYCS, TTC27, EIF3B, RPL15, ATF4, NVL, RACGAP1, POLE, SNAP23, ALG1, ARIH1, MED1,
EPRS1, PKMYT1, DHX15, SLC7A6OS, TRNT1, NDUFA8, NUP43, ZMAT5, IARS2, VMA22, TSPYL5, FARS2, TARS1, MRPS23, POLR3F, PPP4C, CCT2, RSL1D1, SUPT5H, UBE2M, NUP93, SNRPD3, TSG101, GTF2E1, COPE,
MRPL43, EARS2, THOC1, RSL24D1, CHCHD4, RARS2, RPS25, WDR74, WDR3, PSMD1, CMPK1, MRPL4, SNAPC2, INTS4, SNRNP70, RBM8A, RPS12, POLR2G, DDX55, DDX24, RNF4, RPL10A, PTPN23, ESF1, RPS3A,
EXOSC2, PLA2G10, MRPL57, STAMBP, RFC5, KIF14, NAPA, NRF1, CHERP, GMPS, GINS3, DDX10, RANGAP1, NUP85, CEP43, CUL1, GPS1, AQR, ABCE1, GBF1, NAA15, SACM1L, MCM6, NOC3L, SNAPC3,
ZNF492, ARL2, PABPC1, CDIPT, MED28, NUDC, NOP2, LONP1, NMD3, MYC, VPS28, PSMD2, PRPF3, NOP16, CTDP1, DDX54, LETM1, EEF1A1, TRIAP1, HAUS5, GPN3, EIF3CL, FBXO5, SUPV3L1, GTPBP4,
ISY1, MVD, PHAX, NOL9, FCF1, CCNK, ILF3, RPS2, RRN3, RPA3, USP36, MRPL15, ZNF559, SAP30BP, CKAP5, SNAPC5, OTOP1, NOP10, ANKRD20A2P, CDK9, USPL1, LRPPRC, HEATR1, MRPS14, SSRP1,
RPS28, COPZ1, ADSL, MCM4, AGAP6, LSM3, RAD51, SLU7, RMP64, AURKA, DDX42, SYMPK, HYPK, SMC3, HARS2, RBM39, CHMP4B, RPL31, CCNH, CSNK2B, COX17, MRPL49, DBF4, NOP14, WDR77,
MRPS27, CDC37, BRF1, MED18, NCAPD2, CHMP3, CHCHD1, PSMC2, CLP1, MNAT1, TMED7, RBBP5, ELP5, GINS4, TTF2, MRPL39, INTS1, INTS7, PCID2, VPS33A, SNRNP35, MRPL41, SLC1A5, RPS15, GFM1,
PSMC6, RPS23, UQCRFS1, MRPS12, WDHD1, GARS1, POP5, RAD9A, URI1, PSMC1, NCAPG2, SON, NIFK, CSE1L, GET1, GET3, POLR2F, MICOS10, INCENP, COA7, CPSF3, PI4KA, RPP21, MRPS6, BANF1,
INTS5, SCFD1, UQCRC1, TUBGCP4, POLR2K, RBMXL1, PPP1R8, TXNL4B, RFT1, ATP5F1B, ORC1, CENPK, KRI1, PSMG4, RPL35, CCT8, SYF2, HNRNPH1, BMS1, RBAK-RBAKDN, SEM1, CDK11A, ELAC2, PET117, ATP6V1E1,
DHPS, TRAPPC4, SUPT16H, TPR, PSMB1, RPP40, CDC73, MFAP1, BRIX1, SGF29, TARS2, EBNA1BP2, NLE1, RPL37A, BANP, WDR12, MED4, RPL5, PPP1R12A, URB1, SMC4, RBM48, EIF2B1, RPA2, EIF3F,
POLD1, KRR1, POLR1F, TPX2, H2BC11, POLR1B, TIMM13, LYRM4, CDC6, ARMC7, SMN2, ESS2, SRP72, PGS1, IPO11, RPL23A, CNIH4, RBM14, KIN, ATRIP, DHX33, RBM17, PSMD12, COX4I1, KANSL3,
NOTCH2NLA, OR7A17, SF3B1, MRPL38, TAMM41, MRPL45, MRPS24, VPS41, WDR75, EXOSC5, WDR55, GTF2A1, MIS18BP1, SMG5, NUP88, PFDN6, AFG3L2, CDCA5, RPAIN, RPL26, DDOST, MCM3, HMGCR, GEMIN6, RPS7,
MRPS34, PPAN, NRBP1, HDAC3, SRRM1, EMC7, ZC3H18, COX6C, TTC4, GOSR2, AHCY, TUBGCP3, UBA2, NCAPD3, VIRMA, METTL3, KCMF1, FMC1-LUC7L2, THOC5, SRSF11, IFITM3, POLR1E, ACO2, THOC3, EEF1G,
TTI1, CINP, NDUFB6, TIPIN, MAU2, PDE4DIP, UROD, CMTR1, TRAPPC11, GRWD1, PDCD6IP, STX5, CCNA2, ARCN1, COQ4, PPA1, NDUFB4, SAP18, HIRA, ELP6, PRMT1, RIOK1, NSMCE3, PDAP1, SENP6,
NME6, TRAIP, TFIP11, DMAP1, AP2S1, NDUFA2, HAUS4, STX18, EWSR1, RNMT, NDUFB10, VMA12, NPLOC4, TUBGCP5, CIT, TAF7, ANAPC5, SDHC, RIOK2, RPL13, CCT5, NDUFS2, TBP, SART3, AFG2B,
LSM6, BCLAF1, NOC4L, ERCC2, PCF11, NUP98, DDX20, MRPL18, GJA3, RPAP2, CEP131, UQCRH, UPF2, ACTR10, TIMM10, LCE1C, TBCC, METTL16, NDUFA10, EXOSC8, NUP153, RPL27A, LINC03124, MRPL27, POTEG,
TAF10, TWNK, ZMYND8, PSMB7, NOB1, MRPL53, PPP1R10, 729574, VARS2, RPN2, CEP192, U2SURP, GNL2, DCTN6, NOL7, AP2M1, AKIRIN2, FARSA, AQP7, ILF2, TBL3, GNB1L, IRS2, UBE2L3, STK11,
NDUFA11, POLA2, TOP3A, GEMIN4, LTV1, PRMT5, ATP5MF, GRB2, RCL1, RRS1, EXOSC10, PRPF4, TRAPPC5, CFDP1, INTS6, SHQ1, EIF4G1, ANAPC1, CSTF1, RPTOR, RPP14, SASS6, NMT1, PPIL4, SETD1A,
PAK1IP1, COA6, PTCD3, TBC1D3B, PES1, LSG1, SNF8, BCS1L, MAGOH, DHX16, HINFP, OR5K2, NRDE2, HAUS6, TBCD, LARS2, YBX1, PLRG1, XPO5, NDC1, JAZF1, RBBP4, PGD, ATP6V1D, TOP1,
MRPL51, RGPD6, UTP3, MED7, TAF5, NOL11, CIAPIN1, POLR3C, RPS27, MCM3AP, MRPL20, PKM, PLK4, EFL1, PHF12, METTL14, MEPCE, FAM25G, TGS1, LRRC37B, PPP1R2, NDUFS8, H3C13, PCBP1, PRORP,
SNAPC4, GGTLC2, MRPS5, RTF1, CHMP5, ACTR8, EXOSC3, CIAO1, ARF6, FAM86B1, UBC, SLC39A7, EIF4B, ATP5F1C, RNF40, EEF1B2, BRD4, SMG6, OIP5, DNM1L, HAMP, NPIPA1, TTK, MRPL40, EXOSC7,
POLD2, PNN, ATP5F1D, NDUFS1, GEMIN7, USP8, VMP1, FASTKD5, NDUFB8, MRPL24, AFG2A, YAE1, NDUFB7, NXF1, TMA16, IPO13, NUP214, UTP18, EIF2B4, ATP5PO, LARS1, PAF1, DAP3, GTF2H4, PPARGC1B,
NDUFB9, UBAP1, SRSF1, TPI1, MRPL12, TAF5L, VHL, EIF3M, ELP3, GTF2E2, IST1, MRPL16, MRPS16, MRPL14, ARGLU1, PPIH, MED21, WDR7, MFN2, UQCRB, POLR2H, GLE1, OR1E2, NUP62, NSA2,
RPL38, DDX18, SNIP1, MRPL55, ANLN, KTI12, H2BC13, MAD2L1, RBM28, MRPL32, VPS13D, GTF3A, NAT10, RBBP8, OR7A10, EIF4E, MRPL28, UBE2I, OSTC, ACTR6, SRRT, GRSF1, ZSCAN20, BOP1, DNAAF10,
SNRNP27, SRSF10, DICER1, AARS2, XRN2, DLD, RPP30, MRPL17, TTI2, ROMO1, RBBP6, MRPL2, FNTB, H2BC14, CNN2, TADA2B, ZNF284, SEH1L, NDUFB3, FIP1L1, MRPS18C, NAF1, ELP1, SLC35B1, SOD1,
ITGB7, NOP53, RAD17, RPE, MRPS26, SARS2, DPPA5, NCAPH, UQCRQ, OR8D1, CS, GOLGA6L1, ANAPC13, NUP54, KRTAP5-7, SEC61G, DNAJA3, PSMD8, HMGN2, INS, OR1J1, ATP5ME, RPSA, MRPS7, DENR,
TRMT10C, OR4F4, RRP7A, CLSPN, NDOR1, KAT8, DHFR, CHTF8, SART1, SPCS3, ADSS2, KLC2, COPS2, NHLRC2, MAT2A, SDHB, MRPL35, RPF2, IFITM2, PRRC2A, COX5B, PPP6C, HJURP, TAF2, PPP1R15B,
PSME1, ZBTB11, RPL28, PCYT1A, MRPL34, CTPS1, CCNB1, ATP5F1E, SSBP3, REV3L, CAMLG, POLR3E, ATR, SDHD, TFB2M, ZNF676, DNAJC8, MRPS35, TRPM7, ISCA2, HSPD1, PYM1, ABCF1, MRPL9, ZCCHC9,
TOMM20, RPS5, MYO1H, ATP6V1C1, NDUFB2, SNUPN, DCTN3, PPP1R11, HNRNPU, ATP5PB, RBM19, MRPL36, SRP19, EMC3, NOL12, DDX11, AURKAIP1, COX5A, RPLP1, SEC61B, PSMG3, ZNF207, MRPL50, GTF2H2C, RARS1,
SMARCB1, KLHL11, TAF6L, MT2A, CTNNBL1, NUP160, QRSL1, PTPA, YY1, IMPDH2, RAC3, CENPT, DHX30, NOL8, ARRB1, GALP, SMNDC1, ARF4, RPL6, COX10, EIF5A, SMG7, DNAJC11, ZNG1B, NDUFA6,
PPAT, DDX23, OR51E1, POLR3D, RNF8, NUBP2, DROSHA, RPL7L1, TERF2, EIF4G2, PFN1, MRTO4, DDX6, MRPS10, BDP1, RRP9, SPDL1, CDC42, MED20, RTCB, GOLGA8K, DET1, YEATS4, MED29, MIS12,
BCAS2, MOCS3, C1QTNF4, GTF3C2, KRT10, LIAS, RPS19BP1, ZFP90, PREB, MRPS22, EPN3, TCOF1, TBCA, NDUFAB1, CYP2A13, DNM2, OR2T3, FDPS, RNF20, SLC35G6, STIL, TSEN54, BET1, COX11, SCAP,
PNPT1, EIF1, EIF3H, DPH3, DDX19A, NPEPPS, BARD1, SNRNP40, GLRX5, TMEM258, TICAM2, EEF2KMT, SCAF8, PTCD1, NOM1, PGAM1, OR1D2, RPL34, MRPL13, RCC1L, SRCAP, LINC02875, NFYB, SPATA31A6, MTRNR2L1,
TRIP12, RINT1, SPCS2, CNOT2, TRMT5, PTBP1, FGF10, ENO1, RRP15, CENPE, UBA3, NBPF3, COX15, TARDBP, ZNG1C, GTF2F2, TIMM23, EXOC7, COA3, MRPS18B, TEX10, CCDC174, NAE1, GPAT2, LRRC37A3,
YTHDC1, MED15, CDK2, MED10, SURF6, GTF3C1, NSL1, PPIAL4D, POU5F1B, MED31, XRCC5, UBXN4, DDX51, PLEKHN1, SPRTN, TSC22D2, CENPH, EIF2B5, CCNC, OR8A1, INTS14, MED25, COP1, PELO, WDR70,
C1QBP, MRPL23, TAF12, ZC3H8, HNRNPM, NDUFC2, SCO2, TIMMDC1, OR11H1, CCDC59, RPL36, RRP1, CBLN1, PDCD2, ZNF254, SIN3A, DR1, MBTPS1, LSP1, SF3B6, RFC4, MICOS13, YPEL5, RUMY2, DHODH,
CRIPTO, ATP5F1A, NIPBL, MRPL1, LIN52, MYBBP1A, TMX2, KPNA2, TELO2, CNOT1, NUDCD3, TEPSIN, XRN1, SPDYE2, FEN1, PPP1R7, ZNF382, AK6, SKP1, CRACD, GADD45GIP1, CFD, H2AC12, UBA52, RHOQ,
POLG2, DCLRE1B, RPL17-C18orf32, SEC16A, SLC7A1, YJU2B, H2AC20, MDH2, CENPA, WDR46, KAT5, RPRD2, SOD2, NSMCE1, SLX9, WDR25, COXFA4, EP400, TIMM44, LAMTOR2, ATP6V0D1, ATP2B1, TRA2B, PSMC4, MTRNR2L8,
METAP2, ZNF273, ACLY, ACIN1, XRCC3, PSD4, DDX19B, INTS2, NUCB1, DDX59, ETFB, ARFRP1, CUL2, SERBP1, TUBB8, PPP1CB, KANSL2, NCAPH2, SYS1, TADA3, PPIL2, UBE2D3, SFSWAP, EIF6, ALG1L1P,
ANAPC10, PRPF40A, GNL3, CFL1, SDC1, ZBTB7A, TOPBP1, DDA1, POLR1H, PSMG2, CAMKK2, MRGBP, RAD51D, SGO1, PDCD6, TMED2, ELOA, DDX27, ST20, MCMBP, NDUFV2, URM1, AHCYL1, ACTR2, ADNP,
GTF2F1, NSD1, PIK3C3, PPY, EGLN2, HGS, RPUSD4, OVOL2, NUP35, ATL2, TPT1, SMC5, TSFM, GTF3C6, HEMK2, RBM42, FAM32A, TCF7L2, LARP1, SNRNP48, KDM2A, TBCB, NPIPB6, CAP1, ORC5,
PAICS, MTG2, OR2M3, SUGP1, POLRMT, COASY, GOLGA6A, SRD5A3, CPNE7, CENPC, RPF1, SRP9, CRLS1, OGDH, NPAT, PFAS, DSN1, MRPL19, CCAR1, NUBP1, DHX38, AAMP, HNRNPL, TGFB1I1, ANKRD49,
TAF1B, CEBPZ, SAMM50, LAMTOR4, E2F6, CAND1, RAD51C, TOE1, TSEN2, MRPL54, ZNHIT3, MRPS18A, METTL17, VPS51, MRPL3, STON1-GTF2A1L, RPL41, SRP68, TEF, TP53RK, NAPG, SLC25A10, CCT7, DSCR4, GTF2H1,
FCGR1BP, OR6F1, DNAJC9, UTP25, VPS72, GSTT2B, STRAP, SMC6, EPOP, UBR5, HAUS3, PNKP, BRCA2, LENG8, TLN1, DDX5, RNPS1, ENSA, URB2, UBQLN4, POTEH, COG2, PLAAT5, ZFP69B, UQCR10,
CDC26, HLA-C, CDCA3, CCT6A, INTS13, MZT1, CSTF3, CBX1, HEXIM1, NDE1, HAPSTR1, MYBL2, SLC16A5, E4F1, MYH9, C9orf78, ATP1B3, RABIF, SAMD4B, DYNLL1, TUBGCP6, KCND3, PPM1E, MPHOSPH10, RPAP3,
NPAS4, H2BC4, EXOC4, HAX1, SLC25A3, BUB1, WDR1, SLC4A5, OR2T4, TMSB10, ATIC, USP10, MRNIP, AATF, COG3, IDI2, HSPE1-MOB4, ZNF317, CHORDC1, DLG1, SLC16A1, VPS16, UBE2N, ZNF728, ACTR1A,
VPS35, CMIP, POP1, HSD17B12, OR2T5, CADM4, PTPN11, SKP2, NDUFA9, SAA2, GEMIN2, RNF14, EAF1, KCNC3, ANAPC15, POGZ, MED19, OR51I2, STRIP1, PROCA1, DHX29, NBPF11, PRPF18, ZNF253, RPUSD3,
IPO9, ANGEL1, TFAM, PRDM10, CPSF6, CDAN1, KRTAP19-3, RFC1, UTP23, MST1, HSP90AB1, RTTN, TEDC1, CEP68, EXOC3, WARS2, RAB18, IFT70A, TRPV3, H2AC4, NBAS, CHMP1A, DHX36, TRIM49C, STARD7,
SUMO2, TFAP4, TOR2A, IDH3A, TSLIG3B, FASTKD4, FBLIM1, DHX9, KMT5A, GTF3C5, TBC1D29P, ZDHHC17, NPHS1, INTS8, ESPN, CTR9, NUCLEOLIN, PIP5K1A, LTB4R2, ZNF692, NAA35, MKNK1, MED23, THAP11, TAF8,
CUL7, TMEM82, COA5, SRPRB, HS6ST1, LTBP3, MRPS28, MYADM, NUDT4, OR7G2, SEC63, OPA1, PTMA, TMED8, UQCC1, DIS3, TUBB, CWC27, GFER, YPEL1, ZCRB1, GCN1, ARHGAP23, KRTAP4-2, KIFBP,
MRPS30, FDXR, MRPS31, GAR1, PPP4R2, PSMD9, SETD2, FAM133B, NDUFAF8, WAC, EDC4, PSTPIP1, EXOC5, NUP107, CDC42SE1, TNNT2, AARSD1, CCNB1IP1, CCNL1, CYP4F11, MRPL37, PTPRT, UBE2Z, TGIF2-RAB5IF, SCGB1D1,
ZDHHC11, PFDN5, BRCA1, SCAF4, TTC1, RNASEK, ARID3A, NUP37, HAUS8, REEP1, GDA, ELOA3BP, UTP11, NELFB, COX18, FKBP3, ADAM11, NPM1, MOG, ABCB10, PC, SDHAF2, RTF2, HAPLN2, KMT2B,
SOX10, KANSL1, NAA25, SRFBP1, SMUG1, GOLGA2, TVP23C, TWF1, EMC4, DCTN2, ASB4, E2F3, USP7, NDUFAF3, SDHAF1, LYSMD1, DRD5, LGALS9B, COX16, GLTPD2, ALX3, PPIA, MED27, ZNF816-ZNF321P, SUPT20H,
WDR24, SLC7A8, ZBTB35, EMC1, CNTNAP1, LRRC8B, OR1J4, IPO7, ERCC3, SPDYE1, SNAPIN, PTPRU, WDR26, OR2A1, TADA1, SGCE, OLFML2A, IGSF3, EXOSC9, REM2, PSG6, H2AC13, TIMCC, PALM2AKAP2, COX19,
MTHFD1, OR2T29, KCNG1, PRAMEF5, FPGS, CNOT9, FNBP4, TYMS, MRPS25, NUP155, TPM3, MRPL46, IGF1R, PPIAL4G, CLTB, SMARCE1, TUSC3, OGFR, PSMF1, TCERG1, H2BC18, CHTF18, MED16, RIF1, STT3B,
CCDC86, RAB11A, EXOC8, PDZK1IP1, YTHDF2, MCRS1, H2AZ1, CDK8, SKIC8, RMI1, SDHA, NPIPB5, KIF20A, TEFM, THG1L, KNL1, TEN1, STIMATE-MUSTN1, SLC9B1, CDC25B, SKA3, CIAO2B, TPP2, GTF3C4, RFFL,
CRAMP1, BAP1, ZNF468, RAB10, MRPL22, MGAT1, ZNHIT6, WBP1, ZNF512B, SRSF6, MON2, MRPL48, NXT1, MSTO1, VPS37C, LAMTOR3, INTS10, NBPF15, WBP1L, FRG2, HSF1

Cells: GSS (Gastric Cancer Cell Line)
Setup: Timecourse, 21 Days
Phenotype: cell proliferation
